Gene set: Theophylline
Species: Homo sapiens
Database: Enrichr library LINCS L1000 Chem Pert Consensus Sigs
Set type: genes differentially expressed after treatment with a drug or compound
Resource: https://maayanlab.cloud/sigcom-lincs/#/Download

Up-regulated or higher (246):
VEGFD, CDK14, GJA1, TNFRSF21, IKZF1, PGK1, CTTN, TAGLN2, LYPD3, SCGB2A2, ALDH1A2, CD36, ASPM, CPM, LDLR, ROBO1, NES, ACOT7, EREG, NVL, CD200, PIN1, BIRC5, CSF2RB, POLE2,
DRAM1, IGFBP2, EGFL6, LITAF, VEGFA, CILP, PSMC3, SLC16A1, GOLM1, CNN3, AREG, PCDH17, CPE, ADH1B, CXCL9, SCGB1D2, DHCR24, NPRL2, HOPX, ADAT1, FKBP4, ARNT2, TEK, MYBL2, PCK1,
FLT1, DPYSL3, CENPF, CFAP298, CA2, TRAPPC3, PDE4B, CDH5, NME1, TSEN2, FILIP1L, FOLR1, TCF4, PCDH9, NDNF, MAF, RCAN1, NNMT, TBX2, AKAP12, MMP2, CARD10, MKI67, CHRNA9, VWF,
VAV3, RAPGEF5, SERPINE2, EGLN1, ORC1, PPOX, LIMCH1, AMIGO2, FLRT3, PSMA7, FDPS, CYB5R2, SNX10, RAD51AP1, CKS2, SHC1, KIF15, HSPA4L, SNX7, TLE4, C1QA, TFRC, CADPS2, USP7, PMM2,
CLIC5, PLK1, MS4A1, NTS, ABLIM1, TBC1D9, CELSR1, SSBP2, SMAD1, SLC4A4, AK4, ADGRL2, PLAAT3, UBA6, ARHGAP29, KIF20A, GRB7, RAMP3, MREG, FJX1, CHEK2, LYN, TENT4A, IFNGR1, CHN1,
ADAM12, CAMSAP2, INAVA, MEIS1, KIF14, PPARG, HPGD, MCAM, TDO2, NR2F1, F13A1, FABP4, KRT81, ENPEP, EPB41L1, GATM, PLEKHM1, CTSC, MOCOS, EDN1, SEMA3F, FGB, GRB14, ACOX2, VDAC1,
CIAO3, TMSB15A, GART, CALR, NETO2, CKS1B, CD209, SERPING1, LYVE1, SCD, IDI1, RAN, SLC3A1, HMGCS1, PRPS2, CCDC102B, ADIPOQ, EPHA3, MAGEA6, OXTR, CYB5A, ASS1, FCN3, HLA-DQA1, NOTCH3,
DUSP1, GATA3, AMMECR1, PVALB, CITED2, NREP, FGG, KNTC1, CFI, ODC1, LPL, PTGER3, NBEA, UBL5, CDC42, PIK3C2B, LAP3, CARMIL1, SPP1, SLC6A8, CA12, TRMT2B, PBX3, MECOM, CRABP1,
PBX1, GAS1, HSPE1, PLEK, MTUS1, CD93, NDUFS6, ECT2, RTN2, BBOX1, DNAJA3, GPR37, EGLN3, TMEM45A, QRSL1, ADIRF, ADGRL4, CLIC2, ALOX5, GINS1, IGSF3, PCNA, TRIP13, MAGEA3, KRT18,
CRABP2, MAOB, IGF1, NEDD9, CYFIP1, SCARB1, CYP4B1, KAT6B, FGFR2, PRR15L, HSPA8, LRRC37A3, CD40, CDH2, EMCN, RPS6KA2, BTBD3, CAST, DOK5, GNAI1, PCSK6

Down-regulated or lower (246):
TM9SF3, CD302, EPHB6, SMTN, SNX11, ZNF91, PILRB, VNN1, MAMLD1, OLA1, CXCL8, CASP7, CFP, MICAL2, PDLIM4, MCOLN1, ASNS, FCN1, CSTB, ANP32E, RGS10, SLC39A14, ANXA1, KDELR3, CYBA,
TGFBR3, KRT6A, CREB1, ERLIN2, CCDC86, DNAJC6, MYOF, HEBP1, OAT, NPY, CAPN1, COL9A2, CRISPLD2, TRIM22, REEP5, NPC2, CCL2, SEC31A, GPR35, SELENOP, BCL11B, ARG1, PLAUR, MYLK, LETMD1,
CHPT1, TSC22D1, TIMM9, ITGB1BP1, AAMDC, BACE2, CEBPB, LGALS1, BCL2A1, AKR1C3, SLC2A3, CD96, SCN3A, MLPH, SNAP25, SPINK4, PROM1, CREG1, SPINK2, DEFA4, RETN, TRIOBP, PTGER2, ZNF586, SERPINA1,
PCSK1, TKTL1, CSTA, SYNJ2, GAD1, KLF10, DSP, S100A9, MAD1L1, S100A12, ATP11B, MYCL, CEP57, GALNT3, AKT3, EPHX1, CXCL1, TSPO, PRAF2, SNAPC1, SORBS2, LGALS3BP, HLA-B, SNCA, CLTB,
FAM117A, GALC, TJP2, IFI6, ST18, DENND1C, LXN, AP5Z1, BIN2, VTCN1, SH3YL1, CAPNS1, TIAM1, TGFB1, KLK11, SPOCK1, TSPAN13, SLC15A2, SLC17A9, E2F2, TPM1, SLC14A1, NAMPT, ASXL2, SAT1,
PAN2, CAPN3, CD7, KRCC1, ARFGAP3, HAT1, BAZ2B, CDKN1A, DLD, KDM5A, PTX3, MARCKSL1, LIPG, PGLS, PTPRCAP, ATP8A1, CD48, RHOBTB3, DHRS7, SQSTM1, CDC42EP3, CD177, SDCBP, EIF1AY, PGGHG,
OCA2, SIX1, OGFRL1, CCNG1, JUNB, CRIP1, KRT5, LGALS3, SPATA20, LCN2, INHBA, CHGA, CASP10, TVP23B, STC1, KRT15, SP3, GPR88, PLIN2, NXN, SUN1, PERP, TXNIP, IFI27, KLHL9,
S100A8, ZSCAN18, SORL1, ARHGAP4, COMT, B2M, GEM, CLCA1, TARBP1, CMTM6, GRN, TXNDC9, ITK, TALDO1, RPL36, KDM5D, HAS1, KRT14, ZFP36, UQCRB, FAXDC2, HTRA1, HMOX1, CAPN2, TCN1,
AOC1, LIMD2, BATF, PCP4, WNT5B, PSMD4, CD9, DENND5A, SMARCA2, TMEM123, MLLT11, LPIN1, CHIC2, GLS, FKBP11, CHN2, PEG3, NTRK2, IKBKE, SLC26A2, SSB, BPI, DYNC1I1, DEFA6, CEACAM8,
FOXC1, SVIL, R3HDM2, NPTX2, SLC25A37, ASCL1, RPL36AL, EYA2, STK38, NRIP3, NQO1, EHD1, LASP1, S100A11, G3BP1, PCK2, AKAP8L, IFITM1, OLFM4, APOD, TUBB2A
